Organism: Homo sapiens
Source: Harmonizome dataset Tahoe Therapeutics Tahoe 100M Perturbation Atlas
Set type: drug perturbation
Association: gene-drug perturbation associations by differential expression of gene following drug perturbation
Measurement: gene expression by RNA-seq

Increased expression (100):
SERPINE1, COL6A3, MYH9, FLNA, SMAD3, EEF2, COL6A1, PPFIBP1, DST, MICAL2, ADGRB3, MSN, VEGFC, VEGFA, SPTBN1, INTS6, MAP4K4, PLEC, VCL, DSPP, UACA, SLC4A7, ANKRD28, PDLIM5, AKAP9,
APLP2, TNS1, SEPTIN9, ETS1, FTH1, MBD5, HSP90AB1, LUC7L3, P4HB, TGM2, MED13L, VMP1, COL4A1, ACTN4, SEPTIN11, HUWE1, NEDD4L, NRIP1, ANKRD17, LMO7, CENPF, MBNL1, LAMC1, PTPN14, PSME4,
CREB3L1, GRIK5, FRMD4A, MYOF, CHD4, ARHGAP21, HDAC9, SON, POTEF, EHMT1, LRBA, ARHGAP31, PRRC2A, TXNIP, GLS2, MSI2, RALGAPB, HBEGF, COL5A3, BHLHE40, ITGA3, YAP1, BRD2, PCM1, CCNY,
PPP1R12A, ASCC3, SPTAN1, FAT1, TMEM39A, MACF1, NOTCH2, UTRN, RNF213, DDB2, TBL1XR1, MAP1B, ARHGAP24, PABPC1, TRA2A, DSCAM, SASH1, PIBF1, SMC4, FNDC3B, ERBIN, STOM, RAPGEF2, KMT2D, SLC6A6

Decreased expression (100):
GAPDH, VIM, PRKG1, INHBA, AKAP12, CXCL8, FN1, MMP1, HSPA5, TMSB10, PITPNC1, HLA-B, TPT1, PAPPA, RPS6, ADAMTS6, OXR1, GREM1, HSP90B1, JARID2, NALF1, MYO10, MMAB, ELL2, LIMS1,
COL1A1, TFPI2, B2M, RPL34, TM4SF1, MT2A, STC1, CAVIN1, RPLP1, EIF1, HMGA2, FTL, CEMIP, ATP13A3, NAMPT, ERO1A, COL6A2, ABI3BP, RPL35A, MMP12, TPM4, HLA-A, ACTG1, LGALS1, ADAMTS12,
IER3, NCKAP5, ATP1B3, SAMD3, RPL23, FMNL2, SGIP1, AHNAK, ROBO2, TMEM158, RPS12, LTBP1, RPS8, SNX9, RPL12, CDH13, BNIP3L, WSB1, RPL19, ITGA1, RPL31, RABGEF1, MAGI2, ENO1, RPL37A,
PNRC1, RACK1, SERPINE2, PRRX1, DNER, CALR, ADM, INSIG1, ANKRD11, COL3A1, SOD2, FAM13A, RPS19, RPS24, ARPC2, S100A9, RPS25, MAML3, NPTX1, TMEM165, RPS23, AGAP1, MEIS1, RPS14, PTGS2

Gene set: Sodium Salicylate_hTERT-HPNE
Sodium Salicylate perturbation in hTERT-HPNE cell line (Tahoe Therapeutics)
